Organism: Homo sapiens
Source: Harmonizome dataset Tahoe Therapeutics Tahoe 100M Perturbation Atlas
Set type: drug perturbation
Association: gene-drug perturbation associations by differential expression of gene following drug perturbation
Measurement: gene expression by RNA-seq

Increased expression (100):
- EEF2 (eukaryotic translation elongation factor 2)
- HSP90AB1 (heat shock protein 90 alpha family class B member 1)
- SET (SET nuclear proto-oncogene)
- GPRC5A (G protein-coupled receptor class C group 5 member A)
- ERRFI1 (ERBB receptor feedback inhibitor 1)
- KTN1 (kinectin 1)
- TMSB10 (thymosin beta 10)
- LDHA (lactate dehydrogenase A)
- MYH9 (myosin heavy chain 9)
- HNRNPA1 (heterogeneous nuclear ribonucleoprotein A1)
- PTP4A2 (protein tyrosine phosphatase 4A2)
- TMSB4X (thymosin beta 4 X-linked)
- MT2A (metallothionein 2A)
- PGK1 (phosphoglycerate kinase 1)
- BNIP3L (BCL2 interacting protein 3 like)
- PABPC1 (poly(A) binding protein cytoplasmic 1)
- CALR (calreticulin)
- SRRM2 (serine/arginine repetitive matrix 2)
- PDIA6 (protein disulfide isomerase family A member 6)
- MKI67 (marker of proliferation Ki-67)
- RPL23 (ribosomal protein L23)
- ENO1 (enolase 1)
- SPAG9 (sperm associated antigen 9)
- BIRC3 (baculoviral IAP repeat containing 3)
- DST (dystonin)
- RAI1 (retinoic acid induced 1)
- NPM1 (nucleophosmin 1)
- HSPA9 (heat shock protein family A (Hsp70) member 9)
- SFTPA2 (surfactant protein A2)
- HSP90B1 (heat shock protein 90 beta family member 1)
- EIF4G1 (eukaryotic translation initiation factor 4 gamma 1)
- SLK (STE20 like kinase)
- RPS12 (ribosomal protein S12)
- HNRNPU (heterogeneous nuclear ribonucleoprotein U)
- TOP2A (DNA topoisomerase II alpha)
- TXNRD1 (thioredoxin reductase 1)
- NUP58 (nucleoporin 58)
- EIF1 (eukaryotic translation initiation factor 1)
- FTH1 (ferritin heavy chain 1)
- FTL (ferritin light chain)
- TPM3 (tropomyosin 3)
- RPL3 (ribosomal protein L3)
- CAPRIN2 (caprin family member 2)
- MACF1 (microtubule actin crosslinking factor 1)
- MT1X (metallothionein 1X)
- SYNCRIP (synaptotagmin binding cytoplasmic RNA interacting protein)
- TMEM41B (transmembrane protein 41B)
- DNAJC5 (DnaJ heat shock protein family (Hsp40) member C5)
- EEF1A1 (eukaryotic translation elongation factor 1 alpha 1)
- EZR (ezrin)
- ARRDC3 (arrestin domain containing 3)
- BCAR3 (BCAR3 adaptor protein, NSP family member)
- ITPR3 (inositol 1,4,5-trisphosphate receptor type 3)
- GOLGA4 (golgin A4)
- CCNL1 (cyclin L1)
- CENPF (centromere protein F)
- KMT2E (lysine methyltransferase 2E (inactive))
- HDGF (heparin binding growth factor)
- DDIT4 (DNA damage inducible transcript 4)
- LOC112694756 (uncharaterized LOC112694756)
- CANX (calnexin)
- KPNB1 (karyopherin subunit beta 1)
- HSPD1 (heat shock protein family D (Hsp60) member 1)
- PRRC2C (proline rich coiled-coil 2C)
- SF3B1 (splicing factor 3b subunit 1)
- CSNK1A1 (casein kinase 1 alpha 1)
- ITGB1 (integrin subunit beta 1)
- YWHAE (tyrosine 3-monooxygenase/tryptophan 5-monooxygenase activation protein epsilon)
- YEATS2 (YEATS domain containing 2)
- RAB6A (RAB6A, member RAS oncogene family)
- MATR3 (matrin 3)
- XPO1 (exportin 1)
- KMT2C (lysine methyltransferase 2C)
- USP9X (ubiquitin specific peptidase 9 X-linked)
- PCBP2 (poly(rC) binding protein 2)
- RACK1 (receptor for activated C kinase 1)
- SBNO1 (strawberry notch homolog 1)
- HSP90AA1 (heat shock protein 90 alpha family class A member 1)
- CSDE1 (cold shock domain containing E1)
- DSCAM (DS cell adhesion molecule)
- SRSF4 (serine and arginine rich splicing factor 4)
- RPL17-C18orf32 (RPL17-C18orf32 readthrough)
- RPS3 (ribosomal protein S3)
- KIF5B (kinesin family member 5B)
- MYOF (myoferlin)
- MCL1 (MCL1 apoptosis regulator, BCL2 family member)
- FNIP1 (folliculin interacting protein 1)
- HSPA8 (heat shock protein family A (Hsp70) member 8)
- ANLN (anillin, actin binding protein)
- ADAM17 (ADAM metallopeptidase domain 17)
- SGK1 (serum/glucocorticoid regulated kinase 1)
- TPR (translocated promoter region, nuclear basket protein)
- UACA (uveal autoantigen with coiled-coil domains and ankyrin repeats)
- HNRNPDL (heterogeneous nuclear ribonucleoprotein D like)
- TMED2 (transmembrane p24 trafficking protein 2)
- KDELR1 (KDEL endoplasmic reticulum protein retention receptor 1)
- CLIP2 (CAP-Gly domain containing linker protein 2)
- RPS2 (ribosomal protein S2)
- YBX1 (Y-box binding protein 1)
- DYNC1H1 (dynein cytoplasmic 1 heavy chain 1)

Decreased expression (100):
- GAPDH (glyceraldehyde-3-phosphate dehydrogenase)
- HSPA5 (heat shock protein family A (Hsp70) member 5)
- PSD3 (pleckstrin and Sec7 domain containing 3)
- TPT1 (tumor protein, translationally-controlled 1)
- CD44 (CD44 molecule (IN blood group))
- IMMP2L (inner mitochondrial membrane peptidase subunit 2)
- HLA-B (major histocompatibility complex, class I, B)
- TM4SF1 (transmembrane 4 L six family member 1)
- TP63 (tumor protein p63)
- AHNAK (AHNAK nucleoprotein)
- RPS24 (ribosomal protein S24)
- CADM2 (cell adhesion molecule 2)
- DPYD (dihydropyrimidine dehydrogenase)
- SMURF2 (SMAD specific E3 ubiquitin protein ligase 2)
- RPS6 (ribosomal protein S6)
- SP100 (SP100 nuclear body protein)
- ACTG1 (actin gamma 1)
- ZDHHC14 (zDHHC palmitoyltransferase 14)
- SEMA3A (semaphorin 3A)
- RPS23 (ribosomal protein S23)
- FMNL2 (formin like 2)
- GCLM (glutamate-cysteine ligase modifier subunit)
- SRGAP1 (SLIT-ROBO Rho GTPase activating protein 1)
- FUS (FUS DNA/RNA binding protein)
- IARS1 (isoleucyl-tRNA synthetase 1)
- PARP14 (poly(ADP-ribose) polymerase family member 14)
- DLG1 (discs large MAGUK scaffold protein 1)
- CFAP299 (cilia and flagella associated protein 299)
- WSB1 (WD repeat and SOCS box containing 1)
- TRIO (trio Rho guanine nucleotide exchange factor)
- RPL38 (ribosomal protein L38)
- NPAS2 (neuronal PAS domain protein 2)
- RABGEF1 (RAB guanine nucleotide exchange factor 1)
- RUNX1 (RUNX family transcription factor 1)
- EXOC4 (exocyst complex component 4)
- CMSS1 (cms1 ribosomal small subunit homolog)
- SLC25A36 (solute carrier family 25 member 36)
- EMP1 (epithelial membrane protein 1)
- ZSWIM6 (zinc finger SWIM-type containing 6)
- CDK6 (cyclin dependent kinase 6)
- ZNF217 (zinc finger protein 217)
- VDAC1 (voltage dependent anion channel 1)
- SEMA3C (semaphorin 3C)
- CDK12 (cyclin dependent kinase 12)
- IFI6 (interferon alpha inducible protein 6)
- SUPT3H (SPT3 homolog, SAGA and STAGA complex component)
- ADGRG6 (adhesion G protein-coupled receptor G6)
- ANXA2 (annexin A2)
- LRPPRC (leucine rich pentatricopeptide repeat containing)
- PDE10A (phosphodiesterase 10A)
- AP3B1 (adaptor related protein complex 3 subunit beta 1)
- RPL19 (ribosomal protein L19)
- FAF1 (Fas associated factor 1)
- TUBB (tubulin beta class I)
- RPS29 (ribosomal protein S29)
- GPHN (gephyrin)
- RPS15 (ribosomal protein S15)
- GLS2 (glutaminase 2)
- AP2B1 (adaptor related protein complex 2 subunit beta 1)
- RPLP0 (ribosomal protein lateral stalk subunit P0)
- EXT1 (exostosin glycosyltransferase 1)
- TAF1D (TATA-box binding protein associated factor, RNA polymerase I subunit D)
- SRGN (serglycin)
- TBL1XR1 (TBL1X/Y related 1)
- HMGB1 (high mobility group box 1)
- IFRD1 (interferon related developmental regulator 1)
- ZNFX1 (zinc finger NFX1-type containing 1)
- ZFAND3 (zinc finger AN1-type containing 3)
- JMJD1C (jumonji domain containing 1C)
- WARS1 (tryptophanyl-tRNA synthetase 1)
- FOXN2 (forkhead box N2)
- UBC (ubiquitin C)
- RIGI (RNA sensor RIG-I)
- HIVEP3 (HIVEP zinc finger 3)
- GNB1 (G protein subunit beta 1)
- OSMR (oncostatin M receptor)
- EIF4G3 (eukaryotic translation initiation factor 4 gamma 3)
- NT5C2 (5'-nucleotidase, cytosolic II)
- NF1 (neurofibromin 1)
- GTF2B (general transcription factor IIB)
- CD2AP (CD2 associated protein)
- ZNF609 (zinc finger protein 609)
- PLSCR1 (phospholipid scramblase 1)
- ASNS (asparagine synthetase (glutamine-hydrolyzing))
- RPS11 (ribosomal protein S11)
- RGS4 (regulator of G protein signaling 4)
- LRRC23 (leucine rich repeat containing 23)
- RPL28 (ribosomal protein L28)
- INTS6 (integrator complex subunit 6)
- TFRC (transferrin receptor)
- POTEF (POTE ankyrin domain family member F)
- NASP (nuclear autoantigenic sperm protein)
- NFE2L2 (NFE2 like bZIP transcription factor 2)
- CUX1 (cut like homeobox 1)
- NPR2 (natriuretic peptide receptor 2)
- RPL36A (ribosomal protein L36a)
- THSD4 (thrombospondin type 1 domain containing 4)
- GMDS (GDP-mannose 4,6-dehydratase)
- TCF12 (transcription factor 12)
- NT5DC3 (5'-nucleotidase domain containing 3)

Gene list: Ataluren_MIA PaCa-2
Ataluren perturbation in MIA PaCa-2 cell line (Tahoe Therapeutics)
